Organism: Homo sapiens
Source: Enrichr library L1000 Kinase and GPCR Perturbations
Set type: genes differentially expressed after knockdown, knockout, mutation or overexpression of the named gene
Resource: https://clue.io/

Up-regulated or higher (300):
ASTE1, RPP38, TAF13, PARD6B, CYP3A4, MYOD1, LOC220077, ZNF484, SPG7, BTBD7, ACBD4, GH2, PPEF2, AP4S1, GINS3, ITGB1, PMS2P4, MAGIX, H3C6, PRO2012, ARAF, ZNF3, PACC1, LYPLA2, KCNJ3,
SPACA1, PPP1R37, MVD, KIF25, HAGH, CNTNAP3B, TOP3A, HPS6, BCAP29, ZNF571, SACK1E, PEX16, RMDN3, N4BP1, MAPK4, IQSEC3, UNC5C, TRMO, TMOD2, DNASE2, DNAJC8, GNAI1, FLJ21369, HS3ST3B1, AXIN1,
ATF7, ADCYAP1R1, CD22, BTD, RARS2, ACOX1, LOC100505960, CTC1, LOC646934, VPS33A, FER1L4, IGH, MIIP, PPEF1, DDX28, GRM1, XIAP, CRCP, ZNF576, CHMP1A, ANKRD26, ARSD, RPL21, XYLB, WRNIP1,
KIAA0087, LOC400084, DIAPH3, STK38, CDK5R2, MAP1A, LMAN2, DOCK5, RHOT2, MRPS12, MTRF1L, DCAKD, FABP2, KNL1, SLC8B1, AVPR1A, ENOX2, HK1, ADGRB3, VPS9D1, ZNF613, KLHL22, TRIP11, SENP5, TRIM3,
ZNF174, R3HDM4, NMT2, MAPK11, TMEM53, RREB1, MLLT10, DOCK6, CERNA1, ZFYVE9, GPKOW, GPR45, PTPRS, PTPN21, GDAP2, TMLHE, RAP1GAP, FLAD1, F2RL3, NPY4R, TEX41, IKZF2, E2F4, IST1, LHCGR,
MCF2L2, KLHL36, N4BP2L2-IT2, ICAM1, LAGE3, VIPR2, PRX, HTR5A, LPCAT3, CYP2C18, NAGLU, BCAN, PFDN6, SIRT4, PLEKHM1, ZNF157, TAT, CYP2C9, PCDHB17P, TAFAZZIN, ZBTB22, GGA3, RRAGB, GORASP1, GALK1,
GPR107, MYBBP1A, POU3F4, PTPRJ, CDC40, SLC7A5, CMKLR1, KCNA10, SAA3P, ZKSCAN5, VCPIP1, IGLV4-60, FBXO22, FAM13C, NPY2R, OR7E14P, ZNF574, ZNF480, FUT9, RNLS, POLRMT, NOP10, CHRNB3, ARNT, KBTBD4,
HNF1A, MIA2, GADD45GIP1, PRR14L, ADARB2, LYPLA2P1, EHMT1, NDUFB7, ACSL6, RNF14, GFER, MAPRE3, HDGF, PLOD3, TRPC3, RINT1, RPUSD2, GJA9, TAS2R8, DIAPH2-AS1, IGHG1, RIOK2, ZBTB25, TSPO2, LLPH,
POLL, STAMBPL1, CCDC82, VPS4A, FETUB, EEA1, ABL2, CRYBA2, HR44, MRPL20, PGP, ATP4B, OR2S2, GOSR2, NCLN, LY6G6E, PGPEP1, GRIA3, HSD17B14, PCSK6, SLC6A7, TLL1, GPR37L1, TBCD, NDUFAF5,
DNAJC28, TRAPPC14, SLC12A4, LCOR, RPL27, MTSS2, F2RL2, IGKV1D-8, SUV39H1, TRD, HABP4, QPCTL, ABCC8, OR2B2, TAP2, TLR4, NCBP1, C5AR2, MAPK8IP1, CYP2A7, GLRA3, MTNR1B, UBAP2L, GRM6, HTR1E,
WWP2, IVD, DNM2, PCSK7, NR1I3, LMTK2, NSUN7, DRC4, RGS7, CYP2A7P1, GAN, ZNF695, SLC39A9, PRICKLE3, DBT, DDI2, APC, MRPS11, NPC1, GPR75, ZSWIM8, RPL7, IL19, APEX2, ATXN7L1,
PCYT1A, PPARA, BORCS8, SLC25A30, TBR1, THTPA, HES1, SEC61A2, OR7C1, ZSCAN2, OSBPL7, ACAA1, CPLX2, HLA-A, TBC1D22B, SENP3, CADPS, PHF2, EXOSC1, NIN, EXOG, UBE2D4, EXOC6B, SCAND2P, RECQL5

Down-regulated or lower (300):
TAB2, B3GNT4, CCHCR1, MYL7, PHAF1, VPS28, H2BC10, FOXN1, RPS6, FOXB1, NEIL3, COL4A3, TPR, AGFG1, SCNN1G, USP46, RS1, SLC45A2, CIITA, CLCN1, LOC79999, YWHAZ, TBC1D29P, MPP3, CADM3,
ASMTL-AS1, UBR5, PIN1P1, ZBTB7B, CDCA8, CRYBA4, MCMBP, TSSK1B, USP22, FUS, PSPN, RAB3GAP2, TAS2R7, TMEM131, KLF12, SEMA4F, NRIP2, ARFGEF2, CAPN11, GPATCH4, ICAM4, POU6F1, MINDY2, TROAP, MTHFR,
GABRG3, AKAP3, HNRNPDL, SLC49A3, RDH8, GBX1, TCP10L3, ETV7, FLJ20712, CEP85, NCAPH2, VENTX, CSNK1A1, CREBZF, TAF4, GPX5, ZCCHC4, SPATA6L, ANP32CP, SPTBN5, YLPM1, PPP2R2D, FAM114A2, BTNL2, SLC5A4,
GAPDH, C3orf36, NRDE2, SHCBP1L, MYO7B, BACH1, HYDIN, NPHP4, TAS2R4, BPY2, PRKRA, DCC, TBCE, NPTX2, NCAPG, BRDT, ZKSCAN3, RNF126P1, SPIN2A, ABCG4, AKAP4, AGPS, DCAF15, MAP2K5, SRSF10,
ZNRF4, MTMR8, TACR1, GIP, HTR6, KRT35, CFAP74, KAT8, H3-4, KIFC3, TRPV5, LAP3, RAB28, HTT, PRM2, LOC100287387, ZNF79, BTN2A3P, KCNAB3, DSTYK, RPL39, NUP54, DCT, GRK4, FLJ13224,
DUSP13B, DLX6, RRM2, RECQL4, PLSCR1, METTL5, ZHX3, KIAA0040, GRTP1, FARP2, CDC25C, MPIG6B, TRMT9B, FOXL1, HSF2BP, IPO9, PSME2, WHRN, SLC18A3, AMH, RUSC2, VWA7, COPS8, FAM149B1, PRDM8,
MBD2, ZNF335, H2BC15, RIN3, INSRR, PRKN, LRRC75B, TNKS, SLC19A4P, NUDT13, LRIT1, DDAH1, NTRK3, GJB3, MYLK3, UBXN2B, PAPOLG, CDKL2, LOC100131532, RPS15, LOC100131298, CCDC70, RFPL3, MDC1, KRT84,
CUZD1, EIF1, PEG10, SYNGR4, H2AP, GRIN2D, HSPA12A, LAMA1, ULBP1, TSKS, PHLDB1, NHEJ1, PCNX2, NIF3L1, TUBGCP3, SLC4A5, HTR1A, LHX5, DGAT1, ID2B, GPATCH8, PITX3, OR12D2, TRPC7, FLRT1,
GPR50, PIGP, PIWIL1, CAPN2, MTRF1, GRK1, HTR4, PPIEL, FNDC8, PIK3C2G, DUSP7, BMP8B, CDKL1, BUB1, CEP41, PDE9A, SMARCAL1, SPC25, LUZP4, CCDC85C, LOC729799, LMF2, PGK2, CPSF1, ACSBG2,
OR10C1, AMHR2, RPS23, SBSPON, ZNF280A, YY2, SGF29, PRKDC, ZNF362, KCNA4, ZNF35, GTSE1, POU6F2, CHRNA6, UCP3, PRRC2A, ZNF205-AS1, SLC1A6, PLA2G6, POU3F1, EDRF1, HNRNPD, HRH3, MTMR10, LYZL6,
TULP1, SMC4, FBXW4P1, H2BC3, PIWIL2, RNF40, PPP1R7, TUT4, HSD17B3, HNRNPU, POPDC2, ATF2, NUDT7, LGALS13, FSTL4, IL3, H2AC16, RPSA, PIK3R4, PAICS, RNF32, PKNOX2, MMP20, PYGO1, ZSCAN12,
STAMBP, KCNJ14, FRS3, IL22, RFPL2, RFC1, GLRX3, NHLRC2, COL17A1, PLA2G3, GIPR, SMIM8, KCNK7, R3HDM1, TNR, MXD4, RUNX2, RBMXL2, GPR135, CCNI, ABRAXAS2, ATXN10, LBX1, ARR3, TRAIP

Set: MAP2K5 knockdown 96h HCC515
